Organism: Homo sapiens
Source: Enrichr library Disease Perturbations from GEO
Set type: genes differentially expressed in disease samples or models against controls
Resource: http://www.ncbi.nlm.nih.gov/geo/

Up-regulated or higher (306):
IFI27, CD177, C1QC, HSD3B7, LILRA5, LOC100132735, LAIR2, SERPING1, ZNF479, DDX60, POTEM, STK17B, PLA2G4C, LINC00487, PNPT1, RNASE3, ANKRD30B, PLSCR1, PBK, BATF2, SYCP1, ISG15, ZSCAN18, CAV1, GUSBP15,
PGAP1, TNFAIP6, EPSTI1, H4C1, LOC727916, IFI44, XAF1, GPAT2, SLFN12, OASL, ZCCHC2, TWIST1, PRO1804, CMPK2, DUSP1, OTOF, H2BC8, ADAM32, FOSB, H2BC15, ANXA3, C14orf39, BTNL8, RSAD2, GABRB2,
FCGR1A, H2AC17, MMP1, TREX1, SIGLEC16, HERC5, ELAVL2, GBP5, IQUB, IDO1, GABRA4, ZNF883, FCGR1BP, MMP8, LAMP3, IGHG2, ADGRL4, ANKRD22, H2AC7, CRISP3, XIST, LOC221814, CACNB4, IFITM3, JUN,
OAS1, CYSLTR1, IFIT5, SCO2, TMEM176A, TRIB1, LOC100506831, FRK, ITGA1, LINC00276, LOC284244, ALDOAP2, NTNG2, LOC100287628, FAM111B, OAS2, LOC283454, LOC729839, TSIX, HSPC081, FLJ32955, DDX60L, HMGB3P1, EP300-AS1, LINC00189,
ZBTB24, IFIT1, CCR1, ARIH2OS, H2AC16, LINC00459, LOC101927907, RIGI, C5orf47, LGALS9, OLR1, LINC01111, GAGE1, OLFM4, IFI6, LOC100286993, TTC32, TUBBP5, ATP2B1-AS1, PRTG, LOC284630, GADL1, RAD51AP1, IFIT2, LOC100510224,
LOC100289361, LINC00408, DHRS9, SNORD104, SLC17A6, DGCR11, IFIT3, LOC100508226, C1QB, ERICH3-AS1, CTSZ, CXCL8, GSTM1, LINC00550, H1-3, FREM2, SAMD9L, OR52K3P, FGF13, RTP4, CT45A1, CXCL11, ETV7, CLEC4F, COXFA4L3,
CLEC12A, PRG4, FBXO6, FLJ37786, LECT2, LIAT1, GBP1P1, FAM3B, UTS2, TPH2, KLHDC7B, SERPINB10, LY6E, TMEM255A, TECRL, C3orf85, KLRA1P, SMIM10, KLHDC8B, RARA-AS1, LOC400099, ZBP1, LOC100506122, SPC25, SMG1P5,
FOS, CD38, H3C3, LOC100506935, IFI35, GAGE8, FCGR1CP, VNN1, SPATS2L, STATH, RAD21-AS1, IFIH1, LOC100505729, LINC01465, MS4A4A, SCN2A, SUCNR1, CAMP, LGALS3BP, CCL8, LIN28B, SH3GL3, ANKRD20A2P, PAK3, BCL10,
GSTM2, USP18, CCNA1, RSPH9, HESX1, NBEAP1, HSD17B7P2, TNNT1, TYMP, LOC101928505, HINT3, CXCL10, OLFM3, SNORA28, SERPINB6, CEP55, PSPH, LASP1NB, LOC286087, TRIM6, JUP, MGAT4C, HERC6, ID2B, SLC22A15,
POMZP3, KLF4, HP, IFI44L, PVALB, CHMP5, SAMD9, CCL23, PARP9, HMOX1, SCARNA17, FDCSP, LOC100505609, LEP, PGM5, LOC374443, CSRNP1, CLEC12B, ELANE, SLC16A14, TCN2, SMAD1, P2RY2, CASP5, LOC440149,
PTPRN2, APOBEC3B, LPAR4, LAP3, MX1, CLGN, NRN1, PCIF1, PLOD2, RNF217, MEIS2, CCR3, HPR, SCAMP1-AS1, CTSL, PIERCE2, OAS3, LINC00911, ZFP57, OPRPN, ASH1L-AS1, OR5H1, CCL2, G0S2, PARP12,
PRPF39, TDRD7, LINC01093, NEGR1-IT1, C9orf72, IL1RN, UGT2B28, H4C5, SIGLEC1, LOC645984, ERFE, C2, LOC283075, PRORSD1P, H3C1, DSC2, LINC01192, IRF7, DEFB114, FAT3, JUNB, PLSCR4, TIMM8A, LOC101927358, SOCS2,
LOC389831, CFD, DHX58, SMIM17, PABPC4L, SPHK1

Down-regulated or lower (293):
A2M-AS1, ABCC13, ACKR1, ADIPOR1, AHSP, ALAS2, ALDH5A1, ANKRD35, ANKRD36, ANKRD44-IT1, ANP32A-IT1, AQP1, ARL17B, ASAP1-IT1, ASCC2, ATAD5, ATM, ATP11A-AS1, ATP6V0C, BACH2, BAG1, BCL2L1, BLVRB, BTNL3, CAPN5,
CAPRIN2, CARM1, CATR1, CCDC144BP, CCDC15, CCND3, CLEC4C, CLLU1, CNN3, CNTNAP2, CNTNAP3, COPG2IT1, COX17, CPA3, CSGALNACT1, CTSE, CUX2, CXCR6, CYYR1, DAAM2, DAPK1-IT1, DBNDD1, DCAF12, DCANP1, DDIT4,
DDX11L2, DMTN, DNAJB2, DNASE1L3, DPM2, DSC1, DSP, EIF1AY, ELOVL4, EPB41, EPB42, ERV3-2, FAXDC2, FBXO7, FCER1A, FCRLA, FDPSP2, FHOD3, FKBP8, FLACC1, FLJ38379, FLJ38717, FLT3, FOXO3, FOXO3B,
FREM3, FTX, GATA1, GLRX5, GMPR, GOLGA4, GPR146, GPR18, GSPT1, GUCD1, GUK1, GYPA, GYPB, GYPC, HAGH, HBD, HBG2, HBM, HBQ1, HBZ, HCG11, HCG27, HEMGN, HSF5, HTATSF1P2,
HYMAI, IGF2BP2, IGIP, IL23R, ITPK1-AS1, JADE3, JAZF1, KANSL1, KANSL1-AS1, KBTBD6, KCNA5, KDM5D, KDM7A-DT, KEL, KIAA1659, KLF1, KLRB1, KLRG1, KRT1, KRT77, LILRA4, LINC00540, LINC00622, LINC00862, LINC00996,
LINC01000, LINC01270, LOC100128751, LOC100129767, LOC100131541, LOC100132319, LOC100133131, LOC100134317, LOC100134822, LOC100190986, LOC100286909, LOC100287598, LOC100288673, LOC100289230, LOC100422781, LOC100505608, LOC100505712, LOC100505731, LOC100506142, LOC100506314, LOC100506395, LOC100506848, LOC100506860, LOC100507281, LOC100507448,
LOC100510495, LOC101927066, LOC101927131, LOC101928068, LOC101928893, LOC101928988, LOC114224, LOC142937, LOC145474, LOC151657, LOC158863, LOC221272, LOC283588, LOC283788, LOC389834, LOC441528, LOC644656, LOC646014, LOC646870, LOC727820, LOC90784, LPAR5, LRRC37A, LYL1, MARCHF8,
MBNL3, MCC, MFSD2B, MICAL2, MIMS2, MIR181A2HG, MIR4296, MIR646HG, MXI1, MYL4, NARS2, NCR3LG1, NFIA, NOCT, NPIPB3, NPRL3, NRCAM, NSG1, NUAK1, ODAD4, OK/SW-CL.36, OPTN, OR2W3, OR7D2, OSBP2,
OVOS2P, PDZD4, PDZK1IP1, PGM2L1, PHOSPHO1, PIGC, PIP4K2A, PLEK2, PLEKHG1, POLR1E, POLR2J2, PPDPF, PRO1082, PRSS30P, PRSS35, PWAR5, PZP, RBM38, RHEX, RILP, RIOK3, RNF10, ROBO1, RPS16P5, RPS24,
RPS27, RPS4Y1, RSRP1, RUNDC3A, RUNX1-IT1, S100P, SCT, SELENBP1, SESN3, SFRP2, SHARPIN, SHISA4, SHOC1, SLC14A1, SLC16A10, SLC25A39, SLC38A5, SLC4A1, SLC6A8, SLC8A1-AS1, SMIM24, SNCA, SND1-IT1, SORL1, SOX8,
SPIB, SPOCK2, SPRY4, SPTA1, SRRD, STAM-DT, STRADB, SYNE2, SYNM, TAL1, TBC1D22B, TENT5C, TGM2, THNSL1, TMEM158, TMOD1, TNFRSF21, TNS1, TRIM58, TRPM7, TSPAN13, TSPAN16, TSPAN5, TUBB2A, TXLNGY,
UBXN6, UGT8, USP12, USP9Y, VWCE, YBX1, YBX1P2, YBX3, YOD1, ZBTB16, ZFP14, ZNF14, ZNF17, ZNF252P-AS1, ZNF649, ZNF782, ZNF850, ZNRF3

Set: systemic lupus erythematosus DOID-9074 human GSE61635 sample 816
Study: GSE61635
